Set: estradiol DB00783 human GSE8597 sample 2731
Species: Homo sapiens
Database: Enrichr library Drug Perturbations from GEO
Study: GSE8597
Set type: genes differentially expressed after treatment with a drug or compound
Resource: http://www.ncbi.nlm.nih.gov/geo/

Up-regulated or higher (397):
ABHD2, ACAT2, ACOT7, ACYP1, AGR3, AK4, ANKRD36, ANKRD36B, ANLN, ANP32E, AREG, ARHGAP11A, ARHGAP36, ASF1B, ASPM, ATAD2, ATRIP, AURKB, BARD1, BIRC5, BLM, BMP5, BNIP3, BRCA1, BRCA2,
BRI3BP, BRIP1, BUB1B, C1orf226, C4orf46, C5, C5orf34, C6orf141, C9orf40, CAV1, CBX5, CCDC167, CCDC34, CCDC74B, CCN5, CCNA2, CCNE2, CDC20, CDC25A, CDC45, CDC6, CDC7, CDCA2, CDCA3, CDCA4,
CDCA5, CDCA7, CDCA7L, CDCA8, CDH26, CDK1, CDKN2C, CDKN3, CDT1, CELSR2, CENPA, CENPE, CENPH, CENPI, CENPK, CENPL, CENPM, CENPN, CENPQ, CENPS, CENPU, CENPW, CEP55, CEP78, CHAC2,
CHAF1B, CHEK1, CHEK2, CHRNA5, CHTF18, CKAP2L, CKLF, CKS1B, CMSS1, COL21A1, CSTF3, CTNNAL1, CTPS1, CTR9, CXCL12, CYP26B1, DBF4, DCK, DCLRE1B, DDIAS, DDX11, DEK, DEPDC1, DEPDC1B, DEPTOR,
DERA, DHFR, DHTKD1, DLEU1, DLGAP5, DNA2, DNAJC9, DNMT1, DOK7, DONSON, DSCAM, DSCC1, DSN1, DTL, DUT, DYNC2I2, E2F7, E2F8, EGR3, ELAPOR1, ELOVL2, EMC3-AS1, EME1, EP300-AS1, EPR1,
ERCC6L, ERFE, ERLIN1, ESPL1, EXO1, EZH2, FABP5, FAM111B, FAM216A, FANCA, FANCG, FANCI, FANCL, FBXO5, FEN1, FHL1, FIGNL1, FIRRM, FKBP5, FOS, FOXM1, FYB2, GAS2L3, GEN1, GGCT,
GGH, GINS1, GINS2, GINS3, GLA, GMNN, GPR19, GREB1, GTSE1, H2AJ, H4C3, HADH, HASPIN, HAUS1, HAUS7, HAUS8, HELLS, HEY2, HJURP, HMMR, HS3ST3A1, HSPA2, HSPA4L, IGSF1, IL17RB,
IMPA2, IRX3, ISG20, ITGB3BP, JAK2, KCNK5, KIF11, KIF14, KIF15, KIF18A, KIF18B, KIF20A, KIF23, KIF26A, KIF2C, KIF4A, KLK11, KNL1, KNSTRN, KNTC1, LDHA, LIG1, LINC00052, LINC00992, LINC01016,
LMBR1, LMNB1, LMNB2, LOC100288693, LOC100505731, LOC100506847, LOC100506966, LOC642846, LOC81691, LONRF2, LRP8, LRR1, MAD2L1, MASTL, MCEE, MCM10, MCM2, MCM3, MCM4, MCM5, MCM6, MCM7, MCM8, MELK, MGP,
MIS18A, MIS18BP1, MKI67, MND1, MSH2, MTFP1, MTFR2, MTHFD1, MYBL1, MYBL2, MYO19, NASP, NCAPD2, NCAPD3, NCAPG, NCAPG2, NCAPH, NDC1, NDC80, NEIL3, NEK2, NEMP1, NPY1R, NR2C2AP, NRM,
NUDT1, NUF2, NUP107, NUP155, NUSAP1, OIP5, ORC1, ORC6, PARPBP, PBK, PCLAF, PCNA, PCP4, PDZK1, PGR, PHF19, PIMREG, PKIB, PKMYT1, PLAC1, PLK1, PLK4, PNP, POC1B, POLA1,
POLA2, POLD1, POLD2, POLE, POLE2, POLQ, PPIF, PRC1, PRIM1, PRIMA1, PRPS2, PRTFDC1, PSMC3IP, PTPRG-AS1, PTTG1, RAB31, RACGAP1, RAD51, RAD51AP1, RAD54B, RAD54L, RAMP3, RAPGEFL1, RBBP8, RBM24,
RECQL, RECQL4, RERG, RET, RFC2, RFC3, RFC4, RFC5, RFWD3, RGS22, RHNO1, RLN2, RMI1, RMI2, RNASEH2A, RPA3, RRM1, RRM2, RUMY4, SAC3D1, SACK1D, SAXO6, SERPINA3, SFXN2, SGK1,
SGK3, SGO1, SGO2, SHCBP1, SKA1, SKA3, SKP2, SLBP, SLC22A4, SLC26A2, SLC27A2, SLC29A1, SLC36A4, SLC47A1, SLF1, SMC2, SMC4, SNRNP25, SOX3, SPAG5, SPC24, SPC25, SPDL1, SPIN4, STIL,
SUV39H1, SUV39H2, SYBU, SYCE2, SYTL4, TACC3, TAF5, TCF19, TEX30, TICRR, TIFA, TIMELESS, TIPIN, TK1, TLCD3A, TMEM164, TMEM38B, TMPO, TMPO-AS1, TMPRSS3, TMSB15A, TOMM5, TOP2A, TOPBP1, TPD52L1,
TPX2, TRIP13, TTF2, TTK, TUBG1, TYMS, UBE2C, UBE2T, UBL7-DT, UBR7, UGT2B15, UHRF1, UNG, USP1, VRK1, VXN, WDHD1, WDR76, XRCC3, ZNF367, ZWILCH, ZWINT

Down-regulated or lower (203):
HES1 OAS1 S1PR3 TIMP3 EFNB2 FGF13 RASD1 LARP6 H2BC9 MAP3K14 HLA-DRB5 STAT4 H3C6 H2BC5 IGFBP3 PSCA TRIM16 PLEKHM3 H2BC4 SYTL2 BHLHE40 IL1R1 BEX4 PREX1 PRICKLE1
CLIP4 PLGLA GRHL3 SNAI2 SELL SLIT2 DHRS3 UBE2QL1 DYNLRB2 KLF5 SAT1 H2AC6 SMAD3 SALL4 PRSS8 RFX5 CCN2 OSCP1 CMPK2 IGDCC3 IFIT1 RIT1 TCF7L1 LOC100507025 FAM110B
AHRR RAP1GAP2 ITGB6 PPL SEMA5A PSD3 CDKN2B-AS1 SCCPDH RAB27B ARL15 PLGLB1 TNFRSF21 ANXA3 HCAR3 TRIB2 NELL2 ABCG1 MXD4 CD47 CFAP206 GALNT10 PIK3C2B TP53INP2 LOC653602 UPK2
ELF3 SMAGP SRI ACP6 FAT4 RND3 CAMK1D KIAA0513 KLHL24 H2BC21 VPS54 SHFL HCAR1 TMEM140 AMER2 BTG2 MIR22HG H2BC6 CYP1A1 LOC100508342 BLNK MYO1B DDIT4 PNRC1 LOC284379
MME AASS PGM2L1 SLC26A11 PP14571 ALDH1A3 ACAA2 TNFRSF11B EFHD1 ST3GAL1 ERC2 ATP2B1-AS1 ATOSA SUOX PLPP2 KIF28P RASGRP1 INAVA ZNFX1 UGT1A6 NUAK1 CCDC83 UGT1A10 PLA2G10 FGD3
LOC100506418 GABBR2 THBS3 VTCN1 BIK SLC31A2 ATP9A LIMA1 H2AC11 ZNF610 LXN TMTC2 CEACAM6 TCIM BMF ERP27 CDKN2B LYPD1 LOC100506979 CCNG2 ARHGAP12 NBEA CBFA2T3 EPAS1 LOC100510093
STON1 PRR5-ARHGAP8 MALL FAM110C LINC01341 EGR1 ENC1 H2BC8 KDM7A CRISP3 CSTA NTN4 H3C10 ITPR1-DT MX1 CDH3 YPEL5 CCDC68 UGT1A8 TGFB2 PPARG TSPAN31 TNS3 UPK1A GRAMD1A
YPEL3 TFPI CAMK2N1 GRAMD2B GSAP MX2 CREBRF VMP1 LOC100509764 ZDHHC7 N4BP3 DBN1 JUNB UBE2L6 EPB41L5 L1CAM ABLIM3 FZD2 CDK6 BAK1 FAM107B HOXC13 APOD EFNA1 TGFBI
ST8SIA4 PTGER4 H2BC7
